CPC014 A549 6H-BRD-U25771771-10.0
Homo sapiens, Enrichr library LINCS L1000 Chem Pert

Set type: genes differentially expressed after treatment with a drug or compound
Resource: https://clue.io/

Up-regulated or higher (81):
- ZWILCH (zwilch kinetochore protein)
- ALDH3A2 (aldehyde dehydrogenase 3 family member A2)
- NR0B2 (nuclear receptor subfamily 0 group B member 2)
- ADA (adenosine deaminase)
- RREB1 (ras responsive element binding protein 1)
- ADH5 (alcohol dehydrogenase 5 (class III), chi polypeptide)
- RTN3 (reticulon 3)
- EAF2 (ELL associated factor 2)
- NR0B1 (nuclear receptor subfamily 0 group B member 1)
- PKP3 (plakophilin 3)
- CAPN10 (calpain 10)
- HNRNPA3 (heterogeneous nuclear ribonucleoprotein A3)
- NCK2 (NCK adaptor protein 2)
- CRYZ (crystallin zeta)
- CEP76 (centrosomal protein 76)
- DBI (diazepam binding inhibitor, acyl-CoA binding protein)
- BTF3P11 (basic transcription factor 3 pseudogene 11)
- GUCY1B1 (guanylate cyclase 1 soluble subunit beta 1)
- LIG3 (DNA ligase 3)
- SPINK2 (serine peptidase inhibitor Kazal type 2)
- PRCP (prolylcarboxypeptidase)
- IL22RA1 (interleukin 22 receptor subunit alpha 1)
- GUCY1B2 (guanylate cyclase 1 soluble subunit beta 2 (pseudogene))
- VWA7 (von Willebrand factor A domain containing 7)
- STK10 (serine/threonine kinase 10)
- ERG28 (ergosterol biosynthesis 28 homolog)
- NOX4 (NADPH oxidase 4)
- ITGA7 (integrin subunit alpha 7)
- HBB (hemoglobin subunit beta)
- CNOT6 (CCR4-NOT transcription complex subunit 6)
- MAP2K2 (mitogen-activated protein kinase kinase 2)
- ZXDC (ZXD family zinc finger C)
- SHB (SH2 domain containing adaptor protein B)
- TCF12 (transcription factor 12)
- AP3S2 (adaptor related protein complex 3 subunit sigma 2)
- ITGB6 (integrin subunit beta 6)
- NPY (neuropeptide Y)
- C11orf71 (chromosome 11 open reading frame 71)
- CBLL1 (Cbl proto-oncogene like 1)
- CTTN (cortactin)
- COLEC12 (collectin subfamily member 12)
- CLCNKB (chloride voltage-gated channel Kb)
- GUF1 (GTP binding elongation factor GUF1)
- COCH (cochlin)
- ALG8 (ALG8 alpha-1,3-glucosyltransferase)
- C5 (complement C5)
- NCR3 (natural cytotoxicity triggering receptor 3)
- NAV2 (neuron navigator 2)
- CCL25 (C-C motif chemokine ligand 25)
- ZC3H7B (zinc finger CCCH-type containing 7B)
- CYP2W1 (cytochrome P450 family 2 subfamily W member 1)
- ELP4 (elongator acetyltransferase complex subunit 4)
- B9D2 (B9 domain containing 2)
- CLASP2 (cytoplasmic linker associated protein 2)
- COLQ (collagen like tail subunit of asymmetric acetylcholinesterase)
- TBC1D31 (TBC1 domain family member 31)
- MEIS3P1 (Meis homeobox 3 pseudogene 1)
- AMACR (alpha-methylacyl-CoA racemase)
- C2CD5 (C2 calcium dependent domain containing 5)
- MRM1 (mitochondrial rRNA methyltransferase 1)
- RPA1 (replication protein A1)
- DNAJC6 (DnaJ heat shock protein family (Hsp40) member C6)
- TANC2 (tetratricopeptide repeat, ankyrin repeat and coiled-coil containing 2)
- ADGRE5 (adhesion G protein-coupled receptor E5)
- CD80 (CD80 molecule)
- MTMR7 (myotubularin related protein 7)
- PTK2B (protein tyrosine kinase 2 beta)
- NOTCH1 (notch receptor 1)
- NBR1 (NBR1 autophagy cargo receptor)
- BIRC2 (baculoviral IAP repeat containing 2)
- NTRK1 (neurotrophic receptor tyrosine kinase 1)
- ITGB5 (integrin subunit beta 5)
- SPACA9 (sperm acrosome associated 9)
- CRBN (cereblon)
- CHRDL1 (chordin like 1)
- FRS2 (fibroblast growth factor receptor substrate 2)
- ELK1 (ETS transcription factor ELK1)
- KRT31 (keratin 31)
- FBLN2 (fibulin 2)
- CDC42BPA (CDC42 binding protein kinase alpha)
- CDC14A (cell division cycle 14A)

Down-regulated or lower (48):
- ADAM17 (ADAM metallopeptidase domain 17)
- ALOX12 (arachidonate 12-lipoxygenase, 12S type)
- ALOX5 (arachidonate 5-lipoxygenase)
- ANKRA2 (ankyrin repeat family A member 2)
- AP1M2 (adaptor related protein complex 1 subunit mu 2)
- AQP1 (aquaporin 1 (Colton blood group))
- ARHGEF2 (Rho/Rac guanine nucleotide exchange factor 2)
- ARMC9 (armadillo repeat containing 9)
- ASXL2 (ASXL transcriptional regulator 2)
- ATRX (ATRX chromatin remodeler)
- AURKA (aurora kinase A)
- BGN (biglycan)
- BHLHE40 (basic helix-loop-helix family member e40)
- BMP7 (bone morphogenetic protein 7)
- BNC2 (basonuclin zinc finger protein 2)
- CAPZA2 (capping actin protein of muscle Z-line subunit alpha 2)
- CCL19 (C-C motif chemokine ligand 19)
- CCL5 (C-C motif chemokine ligand 5)
- CD86 (CD86 molecule)
- CD8A (CD8 subunit alpha)
- CD8B (CD8 subunit beta)
- CDC40 (cell division cycle 40)
- CENPS (centromere protein S)
- CFAP68 (cilia and flagella associated protein 68)
- CHST3 (carbohydrate sulfotransferase 3)
- COPZ1 (coat protein complex I subunit zeta 1)
- CPNE6 (copine 6)
- DEPDC1 (DEP domain containing 1)
- DKC1 (dyskerin pseudouridine synthase 1)
- DNAI2 (dynein axonemal intermediate chain 2)
- DNASE1L1 (deoxyribonuclease 1 like 1)
- DPP6 (dipeptidyl peptidase like 6)
- EED (embryonic ectoderm development)
- EHMT1 (euchromatic histone lysine methyltransferase 1)
- FAM149B1 (family with sequence similarity 149 member B1)
- FIRRM (FIGNL1 interacting regulator of recombination and mitosis)
- FKBP4 (FKBP prolyl isomerase 4)
- GAS2 (growth arrest specific 2)
- GMIP (GEM interacting protein)
- IPO9 (importin 9)
- LAMB4 (laminin subunit beta 4)
- LINC01565 (long independently transcribed non-coding RNA 1565)
- MYO1F (myosin IF)
- NUDT21 (nudix hydrolase 21)
- SH3BP5 (SH3 domain binding protein 5)
- STAT5B (signal transducer and activator of transcription 5B)
- TIMM9 (translocase of inner mitochondrial membrane 9)
- XYLB (xylulokinase)
